Organism: Rattus norvegicus
Source: Enrichr library DrugMatrix
Set type: genes differentially expressed in rat or human cells and tissues after a compound
Resource: https://ntp.niehs.nih.gov/drugmatrix/

Up-regulated or higher (297):
Glod5 Hsd17b6 Lsr Akr1a1 Pemt Abhd14b Slc27a2 Prelid1 Nsdhl Cast Slc10a1 Tat Wfdc2 Polg2 Dhtkd1 Baat Bsg Nlgn2 Gldc Ccdc47 Anp32a Copa Mrps12 Tmem176a Prlr
Papss1 Acox1 LOC120102456 Proc Slc2a2 Mrps5 Uox Rtl8a Creg1 Rapgef4 Abcb11 Snx3 Pnp Prodh2 HIST1H4B Uso1 Rnf5 Ca3 Stat3 Dpf1 Anpep Stmp1 Micos10 Dmgdh Pecr
Hspa5 Hadhb Acox2 Tsku Tent2 Cyp7a1 Sec11a G0s2 Gsta2 Pttg1ip Stard10 Dhrs1 Arf4 Nedd4 Pah Jun Sult2a1 Hadh Tpsb2 Herpud1 Thada Psmb9 Ivns1abp Rexo4 Cpb2
Rai14 Hp Sumo3 Aifm1 Ephx1 Hsd17b2 Cox10 Nus1 Hand1 Pcsk7 Cyp2e1 Adh1c Npc2 Coa5 Fgb Kcna2 P4hb Gabarap Mtch2 Slco2b1 Mag Adhfe1 Serpina3n Ergic1 Ndufb11
R3hdm2 Golga7 Prdx4 Igsf11 Clcn1 Cyb5a Rmnd5a Sdhb Glmp Acadm C13h1orf115 Nr0b2 Akr1c14 Eci3 Gstm1 Gsta3 Myh9 Mbd3 Adtrp Spcs3 Atp5mc2 Washc5 Manf Pkdcc Mif Psma1
Snw1 Stbd1 Ncln Serpind1 Lrba Cyp51 Ppp2r1b Ppp1r3c Mgst1 Cpn1 Dpp4 Hacl1 Wdr83os Smad5 Cyp1a1 Banf1 LOC120101643 Tgm2 Psmd2 Tcp1 Ghdc Ubqln1 Zfx Adamtsl4 Slc6a13
Orm1 C1qa Cth Shfl Pabir1 Gpha2 Psmd11 Avpr1a Mpdu1 Prkra Rcl1 Zfp36 Fmo5 Hmga2 Msmo1 Abtb2 Numb Adss2 Dusp7 Klf9 Rhoa Hoga1 Bzw1 Stac3 Sft2d2
Gc Mgat3 Selenop Inhbe Tln2 Faap24 Fabp1 Macrod1 C3 Crot Canx Tnfsf12 Akr1d1 Slc7a9 Cyp2c22 Clu Aldh6a1 Klf15 Hal Vdac3 Fbxw11 Kti12 Vps51 Srd5a1 Tardbp
Sdf2l1 Dapk1 Asic3 Plbd1 Dars1 Fkbp1a Dusp2 C4bpa HSD3B Adora3 Slc6a18 Ip6k2 Icam1 Pyroxd2 Tm4sf4 Rnd2 Gda Ebp Pdia4 Ppm1a Pgap6 Ddx27 Apoa2 Hacd2 Ehhadh
Cp Ugdh Gnb1 Copz1 Sc5d Azgp1 Hpn Ctdsp1 Popdc2 Slco1a1 Tnf Sqor Nr3c1 Eif4g2 Tmem50a Perp Rnase4 Prpsap2 Cyp2a2 Ammecr1l Nptxr Ctsc Creld2 Gstt3 Slc25a3
Zfp354a Haao G6pc1 Smim14 Mat1a Alb Ppp4r3a Rab38 Chst10 Nipsnap1 Gsap Smpd1 Rrp7a Grhpr C1qc Cyp2c6 Abca8a Cxcl12 Sert1 Tmed10 Slc22a1 Txnip Sptbn1 Cept1 Pigr
Cebpa Cyp1a2 Cyp4v3 Tob2 Fads1 Fmo3 Cyp3a23-3a1 Agl Slc38a3 Mrpl52 Hnrnpk Sec22b Map2k5 Slpi Nherf1 Plg Mrfap1 Tst C9 Acsl4 Agxt2

Down-regulated or lower (303):
Dgat2, Rpl10, Mtarc2, Ugp2, Gch1, Ndufb7, Lmbrd1, Yrdc, Zfand6, Oas1k, Rpsa, Isca2, Sds, Atp5f1d, Hspb8, Ctsf, Hibadh, C5h1orf50, Adipor2, Slc37a4, RGD1565157, Tceal8, Pacc1, Spp2, Rbbp7,
Gadd45a, Adi1, Gdf15, Uqcc2, Rps6, Tyrobp, A2m, Bckdhb, Hmgn1, Itih3, Lamtor2, Crym, Polr2g, Slc25a30, Amacr, Kdelr2, Nme2, Ibsp, Ndufv2, Uqcrh, Ddc, Rbis, Lamp2, Hsd3b7, Washc3,
Rbp1, Cd74, Sparc, Rps19, Cyp3a18, Atp5mf, Anapc11, Apoe, Ankrd13c, Dcaf4, Tmem256, Timm8a1, Gchfr, Ndufa3, Rps15, Mgmt, Cops9, Nedd8, Hao2, Ltap1, Atp5po, Ccl6, Txn1, Mrpl9, Swi5,
Lcat, Mrpl53, Crem, Selenof, Cdc50a, Gjb1, Rarres2, Klf6, Tmem97, Snx5, Emc3, Rps8, Psmb3, Cxxc5, Clec4f, Psmc1, Erlin1, Glul, Insig2, Eif4a1, Mpc1, Reep6, Oaf, Cd63, Urod,
Psma5, Fetub, Plpp3, Tuba1b, Dram2, Ldhal1, Dnajc15, Ier2, Id2, Sar1b, Tmbim6, Pgk1, Eef1b2, Mrpl16, Mogs, Gk, Peli1, Sult1a1, Cmc1, Use1, Comt, Rab5if, Ppcs, Atp5pb, Slc25a10,
Ang, Tmem14c, Selenow, Fahd1, Acadl, Eef2, Atp1b1, Ciao2a, Ubl3, Rps5, Mrpl43, Stmn1, Rack1, Ahcy, Cops4, Gtf2b, Dnajc9, Ube2b, Tmem150a, Pop5, Rpp14, Tmed7, Pxmp4, Dynll1, Pnrc1,
Serpina3c, Babam2, Apoa1, Apoa5, Hspe1, Eif5, Rps10, As3mt, Btg2, Rpl12, Kynu, Mrps7, Pgcka1, Rps17, Pccb, Dynll2, Gclm, Naxd, Agt, Amfr, Aif1, LOC366772, Mrps23, Chmp5, Gamt,
Gnmt, Nfe2l2, Ttc1, Rpl35a, Fth1, Mrpl32, Fasn, Wbp1l, Pdia5, Aspg, Papss2, Nupr1, Psmb4, Mrpl41, Pcbp1, Pon1, Mrpl27, Egfr, Akr7a3, Atp5f1a, Zfp36l1, C1galt1c1, Rpl10a, Psma6, Ndufs2,
Apoc1, Serpina11, Cmbl, Atf3, Socs2, Junb, Nop53, Cycs, Fkbp11, Lamp1, Commd6, Tbca, Rida, Tmed9, Dnaja2, Timm10, Hsd17b10, Mfn2, Uba2, Cdo1, Tbce, Son, Mdh2, Fbp1, Rnls,
Serpina10, C4bpb, Ppa1, Dcxr, Ube2l6, RGD1561181, Cela1, Cox7b, Gnpnat1, Nipsnap3a, Selenoh, Ldha, Acat1, Gbe1, Clta, Bola1, Gckr, Atp5mc1, Atp5f1c, Fbxo9, Rpl23, Wbp2, Rpl32, Apcs, Lipc,
Mxd4, Rps3a, Stt3b, Prph, Tfam, Alas2, C18h18orf32, Pfdn5, Ndufb8, Sephs2, Mrps33, Prdx1, Ran, Rps11, Msrb1, Cstb, Pmvk, Pdcd2, Acta2, Pdia3, Nubp1, Yipf1, Mrpl11, Tmem205, Otc,
Ugt2b15, Grpel1, H1f0, Ndufa5, Csad, Vtn, Tacr1, Uqcrc2, Mtarc1, Rdh16, Bag3, P2ry2, Fabp7, Osgin1, Cbs, Actr10, Hprt1, Slc22a18, Slc16a1, Rpl39, Shmt2, Atp6v0b, Rpl6, Aadac, Cyp2c11,
Rps20, Psmb7, Asgr1

Set: Allyl Alcohol-16 mg/kg in Saline-Rat-Liver-5d
